GSE149075_6_v_9_foxa2_mouse
Mus musculus (genes given as human orthologs), Harmonizome dataset RummaGEO Gene Perturbation Signatures

rna seq wt t09 liver age 8 12 weeks vs rna seq foxa2 ko gw4064 veh liver age 8 12 weeks (RummaGEO, )

Study: GSE149075
Link: https://rummageo.com/term-search?q=GSE149075
Set type: gene perturbation
Association: gene-gene perturbation associations by differential expression of genes across RNA-seq samples from NCBI GEO
Measurement: gene expression by RNA-seq

Increased expression (262):
ABCD2, ABHD2, ACSS3, ADAMTS6, ADCK5, ADGRG2, ADH7, AFF2, AFM, AFP, ALX1, ALX4, AMN1, AMZ2, ANKH, ANKRD12, AP1S3, APOC2, AQP11, ARHGEF40, ARL15, AVPR1A, BLCAP, BOD1L1, BRMS1L,
C1orf74, C20orf204, C8orf88, CAPRIN2, CARD10, CARNS1, CCDC18, CCDC28B, CCHCR1, CDCA8, CELSR1, CMC4, CNBD2, CNP, COL26A1, CPEB4, CTCFL, CXXC5, CYP19A1, CYP39A1, CYP4X1, DCAF17, DDAH1, DDIAS, DHX58,
DMD, DNASE1, DYNC1I2, EGR1, EI24, EID1, EID2B, EXD1, FAM149A, FAM229A, FARP1, FCGBP, FGD4, FGFR4, FIGN, FST, GABRB2, GFRA4, GM2A, GNGT1, GNPDA1, GPR27, GRK4, HEBP2, HELLS,
HHIPL2, HIP1R, HIPK3, HNF4G, HSD17B2, HUNK, IFITM10, IFT25, IFT81, IGSF9, IL22RA1, INHBA, IRF5, ITGA5, KCNG1, KCNH4, KCNK2, KCP, KNSTRN, LARS2, LGALS12, LGALS4, LIN7A, LRP2, LRRC74B,
LRRCC1, LSM8, LYPD1, MALT1, MAP3K2, MAPKAPK3, MCMDC2, MCUB, MDFIC2, MICAL2, MPDZ, MSH2, MTMR11, MYO6, MYORG, NAB2, NAP1L3, NCALD, NCK2, NMNAT3, NRIP2, NRP2, OLIG1, OR51F1, OR51G1,
OR52R1, OR5A1, OTOGL, OTP, OTUD7B, OXLD1, PALM3, PAQR3, PAQR7, PAWR, PAX8, PCLAF, PDE3A, PEG10, PGAP1, PHF20, PIGL, PIGR, PKMYT1, PLA2G4C, PLEKHA1, PLEKHF1, PLPP6, PLSCR2, PLXNB1,
PMEL, PNRC1, POLD4, POLE2, PPL, PPP1R14A, PPP2R5A, PPP3CA, PQBP1, PRELID2, PRKACA, PRKAR1A, PROSER3, PRSS48, PSD4, PSRC1, PTER, RAB36, RAB4A-AS1, RAPGEFL1, RBFOX2, RECK, REM2, RESF1, RETN,
RHOU, RIMBP2, RNF103, RPS6KL1, RRH, RRM1, RSPH4A, RTKN, RTN4, RTN4RL1, S1PR1, SAMD1, SAMD9L, SAV1, SCAND1, SH2D4A, SHC4, SHFL, SKA3, SLC15A1, SLC16A1, SLC16A11, SLC17A1, SLC17A3, SLC18B1,
SLC28A3, SLC30A10, SLC7A11, SLC9A7, SLC9B1, SLCO2A1, SMC2, SMC6, SMLR1, SMOC1, SNTB1, SORBS1, SPATA3, SPATA45, SPPL3, SRPK2, SSBP2, ST3GAL4, ST6GAL1, ST8SIA3, STAT5A, STN1, STXBP4, SULT1A1, TBC1D19,
TCTN1, TFDP2, TIMELESS, TIPE3, TJP3, TLE6, TLR1, TMEM139, TMEM143, TMEM200B, TMEM217B, TMEM229A, TMEM71, TMEM72, TRIM13, TRIM7, TRMT9B, TRPM5, TSC22D1, TSPAN14, TSTD1, UBE2L6, UGT3A1, UNC119, USP18,
WIPF3, WSB1, XPNPEP2, ZBTB26, ZFHX4, ZFP36L2, ZFYVE16, ZNF22, ZNF362, ZNF367, ZNF444, ZNF782

Decreased expression (712):
NOP56, INSC, PMPCA, TSKU, TXN2, EEF1E1, ADAM11, STUB1, ARF5, NKX2-6, ST7L, TDG, DLEC1, EIF2B2, MRPS5, BLVRB, KLF15, CCT3, CCDC152, RPS19, UNKL, G3BP1, C16orf90, SLC26A2, SGPP2,
EBNA1BP2, GSAP, SRSF2, PTGDR, MEFV, PAK1IP1, NUCLEOLIN, SGSM2, ETNK2, PFDN4, PGK1, UBAP1, ABCG5, EIF4G1, ITGB1, ANKRD33B, WASHC2C, DDX39B, MCL1, WDR3, RPL6, STK10, TMEM63A, LAS1L, RAPGEF4,
ANP32B, RHEB, HSPD1, TRMT112, CLEC9A, CARM1, VSX1, RPL8, RPS15A, PLBD1, FOXN2, MORC3, FNDC3A, GORASP2, FARSA, ANKRD52, MAP3K5, CD5L, ABCB6, ABCG8, MRPL24, PI4K2B, RPS3, GADD45B, CAPN15,
IKZF5, TMEM150A, B3GALT6, TRIB1, CCT7, PLA2G15, WDR46, SCRN2, CENPW, DCUN1D3, EPHB2, GFUS, BPNT2, CCT5, APMAP, TPST1, SFMBT1, LDHD, FABP2, ECI2, DUS1L, UBE2U, ALS2CL, PHB1, GORASP1,
GOT2, POR, RPL12, SLC2A1, LCP1, TRABD, BTF3, CDC37, CLEC1B, ZC3H18, GRN, AURKAIP1, UPP2, GMFB, PIK3AP1, SLC9A8, POMP, RGP1, HECTD1, PCBP1, TPI1, FSAF1, NOP16, EIF3I, SLC1A4,
NINJ1, IPO4, PRELID3B, KCNA2, SLC27A2, NUDC, APOA2, STK40, ADRB3, HARS1, C5, ZNF746, EIF4G3, SPRING1, CHST15, LSM6, VPS13D, MRC1, IFRD2, GOLIM4, MRPL21, HSD17B6, BSG, WDR74, NUDCD3,
SAMM50, C11orf24, STT3B, RPL21, MAP2K2, FDX2, KIF26B, SH3YL1, RPL18A, GNL2, EPHX2, SF1, DDX23, BST2, ASL, RPS9, ULK4, CHCHD4, PICALM, MAPK6, TMED2, SLC44A1, UQCR11, PTGES, CANT1,
CLTB, LONP1, EIF3D, NPLOC4, EEF1D, CYP27A1, RAD54L2, RPL23, CLU, TMEM86A, DNAJA3, TIMM13, ATP6V1G1, HACD2, EIF2B5, EPS8L1, SLC25A38, NPHS1, SMDT1, EPB41, PSMA6, RNF5, BECN1, EIF3B, PRMT3,
COPS5, GDA, DNASE2B, GRIP2, RABL6, CYB5A, ETNK1, RPL3, NFXL1, SLC38A10, EPHX1, DNAJC21, HSD17B10, SNX8, YIF1B, CPM, PLA2G6, PSMC2, PSMC1, TANC2, NR2C2AP, NDUFB6, RPL18, PCDHA6, MACROH2A1,
DDX27, FBL, CPNE3, EARS2, GSR, ZNF445, FEZ2, SPEN, ADAM9, HYPK, ACADVL, PSMD3, KDELR2, FARP2, CERT1, OMD, IPO7, SHLD2, SLC4A8, HDDC3, GPT, RPL35A, TRIM37, BOP1, STK25,
SLC35E3, TMEM184C, DNAJC2, BCCIP, PRMT7, SPTLC2, GLT1D1, GFM1, EPN1, RPL14, TOMM40, IARS1, EMC7, GART, RHBDD2, PSMB7, RPL31, WHAMM, PSMB4, RPS11, MRPS7, TM9SF4, PFDN2, PROS1, ACTR5,
ASAP3, DVL1, AIFM1, PMPCB, HSD17B8, ACMSD, SIMC1, HMOX2, PARK7, NDUFS6, SLC6A6, TTC39B, PLOD1, MRI1, MED8, RPL13, CA12, TXNL1, PRMT1, RNMT, COLGALT2, FYB2, ALAS2, SLC25A20, BKGD,
TOLLIP, SDC3, SACK1F, GRWD1, ILK, NOC2L, ASNS, UBXN4, MRPS9, C12orf57, NSFL1C, CMIP, RNF10, BLOC1S4, ALDH9A1, LDLRAP1, RPL27, SHMT2, DDX50, CCT2, ALAS1, GLDC, MAP2K1, NUP54, ATP6V1F,
ADARB1, MFSD2A, DIS3, ISOC2, SH3BP2, MRAP2, RPL9, STAB2, TOM1L2, KIAA1671, CCDC124, VPS37B, METAP1, RPL7, TMEM41B, STAB1, MRPL23, ACAA1, DDX39A, IL13RA1, ABTB3, MID1IP1, GPR162, AZIN1, PUS7,
NCAPH2, PES1, LSM4, SSB, MOXD1, SELENOS, SNX9, RPL17, SLC9A9, SLC25A13, COQ10B, CREB3, MRPL28, IFNAR2, TOR1B, FOXJ2, EPAS1, CDS2, HGSNAT, CEBPZ, B4GALT5, MYBBP1A, EIF3G, TREM2, RPL24,
ABCD4, ATP5F1D, CPSF4L, MRTO4, RACK1, TIMCC, GPATCH4, TPST2, GRIK2, CLPP, CPT2, UTP18, ELAC2, ZAN, RPSA, CD302, NCLN, GLOD4, DDX56, MTCH2, PSMA1, RPS23, EIF4A3, SNRNP70, XK,
EIF4A1, GRPEL1, ATG4D, RPL7A, CCT8, ABHD12, KCNK5, PSMD7, PSMB6, PPID, GNA12, CTSH, PDP2, SRP72, DNTT, MRPL46, DIAPH1, PFKFB1, NUP210, KLRK1, SLC22A4, SFT2D1, DPY19L3, HSPA14, CCL24,
SRI, LRRC8D, INTS15, DVL2, UBL5, HRAS, SURF4, EIF2AK3, OSBP, TXNRD1, RPS27A, AP2M1, CA1, NABP2, AREL1, GAR1, CD86, HNRNPUL1, NOP2, CFLAR, ACADSB, CDIP1, ECSIT, SHROOM1, UBP1,
EAF1, CAPN8, EDEM1, PAGR1, DKC1, TAT, SOWAHC, KLHDC10, TINAGL1, OXA1L, TLCD2, PEPD, RNF6, SERBP1, RAB3GAP2, BABAM1, DMXL2, CYP21A2, MLXIPL, RPL4, MOGS, PTGS1, UGDH, RPL13A, HSPE1,
RPS21, SLC22A3, RPS14, ICMT, LLPH, COX6A1, SUGP1, FOXA2, TTLL8, GRB2, DENR, TXNDC5, TMEM271, ABCG1, PSMA3, CDC42BPB, SERF2, EIF4H, SUGCT, CFL1, GPATCH1, PARL, HSPA2, DNAJA2, FTSJ3,
KYAT3, ADRM1, RPL35, RPS17, RPS26, NR1I2, KMT5A, AHCY, PTPN11, HSPA9, NOP9, ELOVL2, SLC6A5, RPLP0, CLUH, CENPK, SQSTM1, NAXD, RPL30, MDM2, LRPPRC, HTR3B, COX8A, PA2G4, DXO,
NR6A1, METTL26, EIF3A, TXN, BYSL, KLF10, ARFGEF2, GCK, SAR1B, IL12RB1, ARAP1, IGFBP2, TOMM20, RPL37A, HLCS, ENPP6, IBTK, UPF1, PPIG, RPS28, RPL36AL, PLAA, BOLA2B, ITGB3, RNF145,
WDR89, PAXX, BCKDHB, CTTN, PSMD8, PSMB5, USP50, TUBAL3, EIF2B3, ZMYND19, RAB18, PRRC2A, DDX18, DYNLL2, MAP3K13, SLC38A4, NOP53, ABLIM3, GATB, APOE, CDC34, GOLGA7, RAB5IF, DHX32, SLC15A4,
MRPS33, DDX1, ITPK1, BRMS1, RPS7, CXXC1, PRDX5, SH3RF1, ERH, SHROOM3, SLC25A37, ILRUN, CTPS1, ZBTB9, IKBKB, ABHD11, TMEM268, NMT1, CHCHD10, TM9SF1, TRPM2, PTPA, SNX22, RAMP2, SLA2,
TIPE1, LTV1, NDUFAF4, HBEGF, ADCYAP1, ABCA1, ALG2, RPL11, ABCB11, SPOP, CHRNA2, IL1A, TOR1A, EHHADH, LTBR, PHB2, RPL5, FMO5, VAPB, SUPT6H, HERPUD1, PSMD12, SPSB4, ERC1, MPP1,
COQ7, MPND, KYAT1, AARS1, MRPS18B, METTL1, MED1, ETFA, ARF1, RRP15, EXOSC8, TRPM8, SNRPD2, CHD7, CAD, WDR12, ABCF2, RSL1D1, AHSA1, CDK4, UAP1, VPS53, ADAMTS7, GINM1, FAM162A,
SEC14L2, PPCS, STRAP, PAG1, APEX1, DNAJC1, RPS25, THG1L, UFD1, RPL32, TMEM141, SARAF, SPCS2, URM1, GGCX, ACOX1, ABLIM1, RPS3A, MTG1, ACOT8, ADH5, CDCP1, TMC3, MMADHC, TCAIM,
DDX21, SCARB1, RRP1, RPL10A, STARD5, MAL2, STAP2, DCAF11, PITPNM2, CYP26A1, TMEM63B, GPAT4, EIF5B, ENHO, ZNF280B, RPL27A, GAS7, PLEKHA8, MEA1, AIFM3, ATP5MC2, LETM1, HSD17B11, TRIM11, NAA25,
SUOX, UXS1, CDK18, ETFB, FCGR1A, DDT, MSTO1, SUB1, FBXO33, FASTKD4, HPD, GNGT2
